Gene set: BRD-A45657137_-666_HEPG2_6.0_h_10.0_um
Species: Homo sapiens
Database: Harmonizome dataset LINCS L1000 CMAP Signatures of Differentially Expressed Genes for Small Molecules
Set type: small molecule perturbation
Association: gene-small molecule associations by differential expression of gene following small molecule perturbation
Measurement: gene expression by L1000 assay

Increased expression (68):
- DPYD (dihydropyrimidine dehydrogenase)
- CD93 (CD93 molecule)
- HOXB2 (homeobox B2)
- SCGB2A1 (secretoglobin family 2A member 1)
- PTPRC (protein tyrosine phosphatase receptor type C)
- MMP2 (matrix metallopeptidase 2)
- RGCC (regulator of cell cycle)
- HLA-DQB1 (major histocompatibility complex, class II, DQ beta 1)
- DFFA (DNA fragmentation factor subunit alpha)
- TFAP2A (transcription factor AP-2 alpha)
- PLEKHA5 (pleckstrin homology domain containing A5)
- RGS1 (regulator of G protein signaling 1)
- CAV2 (caveolin 2)
- 1060P11.3
- AMIGO2 (adhesion molecule with Ig like domain 2)
- ATF3 (activating transcription factor 3)
- WASHC5 (WASH complex subunit 5)
- DKK3 (dickkopf Wnt signaling pathway inhibitor 3)
- PTHLH (parathyroid hormone like hormone)
- VWF (von Willebrand factor)
- BAD (BCL2 associated agonist of cell death)
- CLEC2B (C-type lectin domain family 2 member B)
- SLC27A3 (solute carrier family 27 member 3)
- EDN1 (endothelin 1)
- ANGPT2 (angiopoietin 2)
- PTN (pleiotrophin)
- XIST (X inactive specific transcript)
- G0S2 (G0/G1 switch 2)
- GBP1 (guanylate binding protein 1)
- INA (internexin neuronal intermediate filament protein alpha)
- FZD10 (frizzled class receptor 10)
- APBB2 (amyloid beta precursor protein binding family B member 2)
- ANXA1 (annexin A1)
- IDO1 (indoleamine 2,3-dioxygenase 1)
- CRABP1 (cellular retinoic acid binding protein 1)
- PAF1 (PAF1 component of Paf1/RNA polymerase II complex)
- CAST (calpastatin)
- EPAS1 (endothelial PAS domain protein 1)
- NR4A2 (nuclear receptor subfamily 4 group A member 2)
- FZD6 (frizzled class receptor 6)
- TP63 (tumor protein p63)
- SCGB1D2 (secretoglobin family 1D member 2)
- MEIS2 (Meis homeobox 2)
- SUPV3L1 (Suv3 like RNA helicase)
- JCHAIN (joining chain of multimeric IgA and IgM)
- ARHGDIA (Rho GDP dissociation inhibitor alpha)
- INHBB (inhibin subunit beta B)
- MECOM (MDS1 and EVI1 complex locus)
- PCLO (piccolo presynaptic cytomatrix protein)
- CYP4B1 (cytochrome P450 family 4 subfamily B member 1)
- CHI3L1 (chitinase 3 like 1)
- ZNF217 (zinc finger protein 217)
- CAV1 (caveolin 1)
- ARL4C (ARF like GTPase 4C)
- PRKCI (protein kinase C iota)
- MME (membrane metalloendopeptidase)
- SEMA3C (semaphorin 3C)
- TES (testin LIM domain protein)
- RCBTB2 (RCC1 and BTB domain containing protein 2)
- SHB (SH2 domain containing adaptor protein B)
- RGS5 (regulator of G protein signaling 5)
- IFNAR1 (interferon alpha and beta receptor subunit 1)
- SPRY1 (sprouty RTK signaling antagonist 1)
- IGKC (immunoglobulin kappa constant)
- SCPEP1 (serine carboxypeptidase 1)
- ETV5 (ETS variant transcription factor 5)
- TWIST1 (twist family bHLH transcription factor 1)
- TMSB15A (thymosin beta 15A)

Decreased expression (49):
ALDH18A1, AMD1, ARF4, ARL6IP5, ATXN1, CD59, CDH2, CXCL1, CXCL12, CXCL8, DKK1, DNAJC12, EIF1AY, ERAP2, FKBP11, GSTA4, ID2, IFITM1, IKZF1, INPP4B, KIF20A, LRP4, LTF, MAMLD1, MAP4K4,
MAPK13, MCOLN1, MSH6, NR2F2, NREP, PROM1, PURA, RNASET2, SACS, SELL, SERPINE2, SIAH2, SLC27A2, SORD, SORL1, SPATS2L, TCN1, TENT5A, TFF1, TFF3, TLCD3A, TMBIM6, TMT1A, TSPAN8
